Organism: Homo sapiens
Source: Harmonizome dataset NIBR DRUG-seq U2OS MoA Box Gene Expression Profiles
Set type: drug perturbation
Association: gene-drug perturbation associations by differential expression of gene following drug perturbation
Measurement: gene expression by RNA-seq

Increased expression (2):
KRT18, CTSS

Decreased expression (1):
CCDC25

Set: S0-EE-YLU9_0.01uM
Dose=0.01uM, PAK1 inhibitor targeting PAK1 (Novartis, 122187564)
Link: https://pubchem.ncbi.nlm.nih.gov/compound/122187564
